Organism: Homo sapiens
Source: Enrichr library Proteomics Drug Atlas 2023
Set type: proteins whose abundance changes after treatment with a compound
Resource: https://www.nature.com/articles/s41587-022-01539-0

Up-regulated or higher (149):
- AASDH (aminoadipate-semialdehyde dehydrogenase)
- ABHD3 (abhydrolase domain containing 3, phospholipase)
- ABHD4 (abhydrolase domain containing 4, N-acyl phospholipase B)
- ADAMTS14 (ADAM metallopeptidase with thrombospondin type 1 motif 14)
- ADCK1 (aarF domain containing kinase 1)
- ALAS1 (5'-aminolevulinate synthase 1)
- ANK2 (ankyrin 2)
- APOE (apolipoprotein E)
- ARG2 (arginase 2)
- ARHGAP23 (Rho GTPase activating protein 23)
- ARHGEF10L (Rho guanine nucleotide exchange factor 10 like)
- ASNS (asparagine synthetase (glutamine-hydrolyzing))
- ATF6B (activating transcription factor 6 beta)
- B4GALNT1 (beta-1,4-N-acetyl-galactosaminyltransferase 1)
- B4GALT4 (beta-1,4-galactosyltransferase 4)
- BCL2L12 (BCL2 like 12)
- BRSK2 (BR serine/threonine kinase 2)
- CA8 (carbonic anhydrase 8 (inactive))
- CALHM2 (calcium homeostasis modulator family member 2)
- CCDC158 (coiled-coil domain containing 158)
- CCN2 (cellular communication network factor 2)
- CDKN3 (cyclin dependent kinase inhibitor 3)
- CENPO (centromere protein O)
- CLDN7 (claudin 7)
- CLSTN3 (calsyntenin 3)
- COL17A1 (collagen type XVII alpha 1 chain)
- COL7A1 (collagen type VII alpha 1 chain)
- CYP4F11 (cytochrome P450 family 4 subfamily F member 11)
- DMTF1 (cyclin D binding myb like transcription factor 1)
- DNAJB9 (DnaJ heat shock protein family (Hsp40) member B9)
- EED (embryonic ectoderm development)
- EMP3 (epithelial membrane protein 3 (MAM blood group))
- ERCC8 (ERCC excision repair 8, CSA ubiquitin ligase complex subunit)
- ERN1 (endoplasmic reticulum to nucleus signaling 1)
- ERO1B (endoplasmic reticulum oxidoreductase 1 beta)
- FANCF (FA complementation group F)
- FBXL2 (F-box and leucine rich repeat protein 2)
- FBXO17 (F-box protein 17)
- FHIT (fragile histidine triad diadenosine triphosphatase)
- FJX1 (four-jointed box kinase 1)
- FKBPL (FKBP prolyl isomerase like)
- GDF15 (growth differentiation factor 15)
- GPT2 (glutamic--pyruvic transaminase 2)
- GTPBP2 (GTP binding protein 2)
- HES1 (hes family bHLH transcription factor 1)
- HMOX1 (heme oxygenase 1)
- HYAL2 (hyaluronidase 2)
- ICAM1 (intercellular adhesion molecule 1)
- IFIT1 (interferon induced protein with tetratricopeptide repeats 1)
- IFRD1 (interferon related developmental regulator 1)
- IGFBP6 (insulin like growth factor binding protein 6)
- ING4 (inhibitor of growth family member 4)
- ITPR2 (inositol 1,4,5-trisphosphate receptor type 2)
- KDELR1 (KDEL endoplasmic reticulum protein retention receptor 1)
- KMT2B (lysine methyltransferase 2B)
- LAMA3 (laminin subunit alpha 3)
- LAMA5 (laminin subunit alpha 5)
- LAMB3 (laminin subunit beta 3)
- LAMC2 (laminin subunit gamma 2)
- LRATD2 (LRAT domain containing 2)
- LRP6 (LDL receptor related protein 6)
- LTBR (lymphotoxin beta receptor)
- LYST (lysosomal trafficking regulator)
- LZTS1 (leucine zipper tumor suppressor 1)
- MAP1B (microtubule associated protein 1B)
- MARCKS (myristoylated alanine rich protein kinase C substrate)
- MARCKSL1 (MARCKS like 1)
- MCL1 (MCL1 apoptosis regulator, BCL2 family member)
- MT1E (metallothionein 1E)
- MT1F (metallothionein 1F)
- MT1X (metallothionein 1X)
- MT2A (metallothionein 2A)
- MTUS2 (microtubule associated scaffold protein 2)
- NCOA1 (nuclear receptor coactivator 1)
- NCOA7 (nuclear receptor coactivator 7)
- NDFIP2 (Nedd4 family interacting protein 2)
- NHSL1 (NHS like 1)
- NIBAN1 (niban apoptosis regulator 1)
- NIPA1 (NIPA magnesium transporter 1)
- NLRC3 (NLR family CARD domain containing 3)
- NPTXR (neuronal pentraxin receptor)
- NR1D2 (nuclear receptor subfamily 1 group D member 2)
- NRP1 (neuropilin 1)
- OGFOD2 (2-oxoglutarate and iron dependent oxygenase domain containing 2)
- OS9 (OS9 endoplasmic reticulum lectin)
- OSCP1 (organic solute carrier partner 1)
- PAK5 (p21 (RAC1) activated kinase 5)
- PCK2 (phosphoenolpyruvate carboxykinase 2, mitochondrial)
- PDCD4 (programmed cell death 4)
- PGPEP1 (pyroglutamyl-peptidase I)
- PHGDH (phosphoglycerate dehydrogenase)
- PIP4P1 (phosphatidylinositol-4,5-bisphosphate 4-phosphatase 1)
- PIP5K1A (phosphatidylinositol-4-phosphate 5-kinase type 1 alpha)
- PLA2G15 (phospholipase A2 group XV)
- PLEKHN1 (pleckstrin homology domain containing N1)
- PLK2 (polo like kinase 2)
- PRELID3B (PRELI domain containing 3B)
- PRMT6 (protein arginine methyltransferase 6)
- PSAT1 (phosphoserine aminotransferase 1)
- PSPH (phosphoserine phosphatase)
- R3HDM4 (R3H domain containing 4)
- RALGAPA1 (Ral GTPase activating protein catalytic subunit alpha 1)
- RAP1B (RAP1B, member of RAS oncogene family)
- RBCK1 (RANBP2-type and C3HC4-type zinc finger containing 1)
- SEC24D (SEC24 homolog D, COPII component)
- SERPINB8 (serpin family B member 8)
- SERPINE1 (serpin family E member 1)
- SETD6 (SET domain containing 6, protein lysine methyltransferase)
- SEZ6L2 (seizure related 6 homolog like 2)
- SGMS2 (sphingomyelin synthase 2)
- SIAH2 (siah E3 ubiquitin protein ligase 2)
- SLC1A4 (solute carrier family 1 member 4)
- SLC27A3 (solute carrier family 27 member 3)
- SLC38A1 (solute carrier family 38 member 1)
- SLC38A2 (solute carrier family 38 member 2)
- SLC7A1 (solute carrier family 7 member 1)
- SLC7A11 (solute carrier family 7 member 11)
- SLC7A5 (solute carrier family 7 member 5)
- SLFN5 (schlafen family member 5)
- SMIM26 (small integral membrane protein 26)
- SMURF2 (SMAD specific E3 ubiquitin protein ligase 2)
- SOX6 (SRY-box transcription factor 6)
- SPPL2B (signal peptide peptidase like 2B)
- SYTL2 (synaptotagmin like 2)
- TACSTD2 (tumor associated calcium signal transducer 2)
- TC2N (tandem C2 domains, nuclear)
- TFAP4 (transcription factor AP-4)
- TFPT (TCF3 fusion partner)
- TGFB1I1 (transforming growth factor beta 1 induced transcript 1)
- TGOLN2 (trans-golgi network protein 2)
- THAP9 (THAP domain containing 9)
- TMC5 (transmembrane channel like 5)
- TMEM177 (transmembrane protein 177)
- TMEM205 (transmembrane protein 205)
- TMEM231 (transmembrane protein 231)
- TMEM39B (transmembrane protein 39B)
- TMEM94 (transmembrane protein 94)
- TRAF3IP2 (TRAF3 interacting protein 2)
- TRIM29 (tripartite motif containing 29)
- TRPM7 (transient receptor potential cation channel subfamily M member 7)
- TSPYL4 (TSPY like 4)
- TTLL4 (tubulin tyrosine ligase like 4)
- TXNDC15 (thioredoxin domain containing 15)
- UPP1 (uridine phosphorylase 1)
- VAV2 (vav guanine nucleotide exchange factor 2)
- ZBTB46 (zinc finger and BTB domain containing 46)
- ZMYND19 (zinc finger MYND-type containing 19)
- ZNF354B (zinc finger protein 354B)
- ZNF397 (zinc finger protein 397)

Down-regulated or lower (147):
COA7, MRPS21, S100A5, NDUFA12, MPP2, TSPAN14, NR4A1, STARD4, NDUFB7, OTUB2, SESTD1, MTSS2, GALNT1, ENDOG, SLC25A21, NDUFB8, ATP8B3, NTSR1, MRPS18C, ZNF33A, NFE2L1, ENTPD4, TMEM248, BSN, PAFAH1B2,
ARID5B, ABCA2, ELOF1, OPA3, H1-3, METTL26, RNF141, MTRF1, NARF, H1-4, PROS1, PTPMT1, ZNF483, MICOS10, LYPD3, RHBDD2, TMEM126B, CIB1, PHF19, DOCK11, AMDHD1, WDR54, GPD1, ADCK5, SLCO4A1,
SHANK3, FIS1, GCAT, EIF4EBP2, PSRC1, LOXL2, ABCB1, ACTR3B, SHCBP1, IFT22, KDM3A, ZDHHC18, GLG1, RAPGEF5, RBMS1, NDUFA7, PLOD2, PPTC7, ZNF532, CARHSP1, RNF26, ZNF584, APOL2, MTRR, H3C1,
MYBPC1, MRPL50, COX7A2, FDFT1, PARP16, PAQR7, TMEM184C, LYRM7, SLC10A4, PCLAF, TXNDC16, PDE7A, NDUFB9, GINS2, PFKFB4, TSPAN4, GALNT3, RILPL2, DNAJB5, IREB2, CDCA4, ATP13A3, RFX7, PLCL2, SGO1,
SPICE1, LIPT1, PRR3, SOAT1, TTPAL, SDF4, CYP24A1, SEC14L1, PHLPP2, ZSCAN5A, ALDOC, ARSK, OMA1, FCHO1, LINS1, DDX60, NADK, CRIM1, PSEN2, DEGS1, RIBC2, PRF1, FKTN, AMN1, DES,
JMJD4, NPW, ZBTB38, B4GAT1, SLC25A29, MLF1, MNT, ANGPTL4, RCAN1, GAS2L3, NUDT7, LRP4, RNF220, KLHL21, TMX2, ALG14, UBOX5, AGAP1, NDUFB4, MIPOL1, ZNF320, PEG10

Gene list: MK 886
